Organism: Homo sapiens
Source: Enrichr library LINCS L1000 Chem Pert
Set type: genes differentially expressed after treatment with a drug or compound
Resource: https://clue.io/

Up-regulated or higher (13):
- ARHGAP35 (Rho GTPase activating protein 35)
- ARID4B (AT-rich interaction domain 4B)
- BAHCC1 (BAH domain and coiled-coil containing 1)
- CACNA1D (calcium voltage-gated channel subunit alpha1 D)
- CHD5 (chromodomain helicase DNA binding protein 5)
- DSG2 (desmoglein 2)
- ESR1 (estrogen receptor 1)
- FLAD1 (flavin adenine dinucleotide synthetase 1)
- LHCGR (luteinizing hormone/choriogonadotropin receptor)
- NAXD (NAD(P)HX dehydratase)
- NOTCH1 (notch receptor 1)
- TMEM258 (transmembrane protein 258)
- ZNF783 (zinc finger protein 783)

Down-regulated or lower (10):
ARID1A, BDH2, CPSF7, CTBP2, ESRRA, IARS2, IDS, MTCL1, NPAS1, TLE6

Set: CPC006 MCF7 6H-fluspirilen-4.21
